CRCGN015_MCF10A.TP53.M_24H:P11
Homo sapiens, Harmonizome dataset Carcinogenome Chemical Perturbation Carcinogenicity Signatures

megestrol 33.21 um perturbation at 24 h in MCF10A.TP53.M (Carcinogenome)

Set type: small molecule perturbation
Association: gene-small molecule perturbation associations by differential expression of gene following small molecule perturbation
Measurement: gene expression by L1000 assay

Increased expression (92):
- EDEM1 (ER degradation enhancing alpha-mannosidase like protein 1)
- GNAI1 (G protein subunit alpha i1)
- ATP11B (ATPase phospholipid transporting 11B (putative))
- IL1B (interleukin 1 beta)
- CETN3 (centrin 3)
- GET1 (guided entry of tail-anchored proteins factor 1)
- DENND2D (DENN domain containing 2D)
- FHL2 (four and a half LIM domains 2)
- IER3 (immediate early response 3)
- IKBKE (inhibitor of nuclear factor kappa B kinase subunit epsilon)
- SERPINE1 (serpin family E member 1)
- NUCB2 (nucleobindin 2)
- P4HTM (prolyl 4-hydroxylase, transmembrane)
- ADIPOR2 (adiponectin receptor 2)
- SYNE3 (spectrin repeat containing nuclear envelope family member 3)
- GOLT1B (golgi transport 1B)
- PITPNB (phosphatidylinositol transfer protein beta)
- ERO1A (endoplasmic reticulum oxidoreductase 1 alpha)
- CLTC (clathrin heavy chain)
- CEBPD (CCAAT enhancer binding protein delta)
- SAV1 (salvador family WW domain containing protein 1)
- SYNGAP1 (synaptic Ras GTPase activating protein 1)
- DDR1 (discoidin domain receptor tyrosine kinase 1)
- INSIG1 (insulin induced gene 1)
- ADGRG1 (adhesion G protein-coupled receptor G1)
- PFDN2 (prefoldin subunit 2)
- GALE (UDP-galactose-4-epimerase)
- INPP1 (inositol polyphosphate-1-phosphatase)
- IL1A (interleukin 1 alpha)
- NAV3 (neuron navigator 3)
- BAD (BCL2 associated agonist of cell death)
- B4GALT3 (beta-1,4-galactosyltransferase 3)
- SLIT2 (slit guidance ligand 2)
- DAD1 (defender against cell death 1)
- MALT1 (MALT1 paracaspase)
- LAMB3 (laminin subunit beta 3)
- DUSP6 (dual specificity phosphatase 6)
- ARCN1 (archain 1 coat protein complex I subunit delta)
- NEDD4 (NEDD4 E3 ubiquitin protein ligase)
- PLAU (plasminogen activator, urokinase)
- PYGL (glycogen phosphorylase L)
- SH3D19 (SH3 domain containing 19)
- DPY19L4 (dpy-19 like 4)
- CADM1 (cell adhesion molecule 1)
- FZD6 (frizzled class receptor 6)
- PRKAR1A (protein kinase cAMP-dependent type I regulatory subunit alpha)
- TMEM87A (transmembrane protein 87A)
- GNA11 (G protein subunit alpha 11)
- DUSP4 (dual specificity phosphatase 4)
- GSAP (gamma-secretase activating protein)
- SLC2A6 (solute carrier family 2 member 6)
- ARL8B (ARF like GTPase 8B)
- CLDND1 (claudin domain containing 1)
- HOXA10-HOXA9 (HOXA10-HOXA9 readthrough)
- IL4R (interleukin 4 receptor)
- IARS2 (isoleucyl-tRNA synthetase 2, mitochondrial)
- RAB38 (RAB38, member RAS oncogene family)
- CDC42EP3 (CDC42 effector protein 3)
- RAC2 (Rac family small GTPase 2)
- GFPT1 (glutamine--fructose-6-phosphate transaminase 1)
- PMAIP1 (phorbol-12-myristate-13-acetate-induced protein 1)
- EGR1 (early growth response 1)
- HIF1A (hypoxia inducible factor 1 subunit alpha)
- HMGA2 (high mobility group AT-hook 2)
- ERGIC2 (ERGIC and golgi 2)
- FKBP14 (FKBP prolyl isomerase 14)
- KCTD5 (potassium channel tetramerization domain containing 5)
- DDX10 (DEAD-box helicase 10)
- PLEK2 (pleckstrin 2)
- LUC7L3 (LUC7 like 3 pre-mRNA splicing factor)
- NPTX2 (neuronal pentraxin 2)
- FAM3C (FAM3 metabolism regulating signaling molecule C)
- FCMR (Fc mu receptor)
- LOC128031832 (uncharacterized LOC128031832)
- PRMT3 (protein arginine methyltransferase 3)
- ABCC5 (ATP binding cassette subfamily C member 5)
- CARD8 (caspase recruitment domain family member 8)
- MCFD2 (multiple coagulation factor deficiency 2, ER cargo receptor complex subunit)
- FAM168B (family with sequence similarity 168 member B)
- CSNK1G3 (casein kinase 1 gamma 3)
- SHCBP1 (SHC binding and spindle associated 1)
- SLC3A2 (solute carrier family 3 member 2)
- HMGXB4 (HMG-box containing 4)
- LIN7C (lin-7 cell polarity scaffold C)
- DPY19L1 (dpy-19 like C-mannosyltransferase 1)
- PUM1 (pumilio RNA binding family member 1)
- ITPR1 (inositol 1,4,5-trisphosphate receptor type 1)
- CLCA2 (chloride channel accessory 2)
- COX8A (cytochrome c oxidase subunit 8A)
- POLD4 (DNA polymerase delta 4, accessory subunit)
- LSM8 (LSM8 homolog, U6 small nuclear RNA associated)
- MYDGF (myeloid derived growth factor)

Decreased expression (244):
PCNA STXBP2 XPNPEP1 CIAPIN1 IDH3B MKKS CRNKL1 CDS2 PANK2 PPP2R3C RGS2 PRR15L VPS28 GINS1 DDRGK1 ELAC2 MCM6 ADRB2 NSFL1C SNRPB GTPBP8 OVOL2 AP5S1 RASSF2 DNAJC15
ATP1B2 SNX5 ZNF133 TMEM230 VILL NOP56 CCDC25 DNAJB1 TRDMT1 SNRPB2 ATP1A2 HECTD3 SYNE2 CAPN1 MCM3 SETD6 KIF1A FMNL1 C5AR1 ZMAT3 PIK3C2B LAMP5 ADORA3 EPB41L1 COQ9
VPS9D1 POLR2C ZWINT PPP1R11 ANXA11 CENPB OLR1 ZFP36 COBL SEC23B ITGB8 LZTS3 ITPA C1QBP CCNB1 PRCP SEPSECS ADISSP TSC22D3 GINS2 TYMS TIMM8A DDX49 NAP1L2 LGI1
ARRB2 CLEC4E CENPT TNFRSF10C RGS1 GOT2 OGFOD1 COX5A FRAT1 NXT1 MEIS1 ZNF304 ZDHHC7 FAM131B CIAO2B KIF15 TRIM11 SLC68A1 MLYCD FBXL6 ABCF3 BID KCNK1 MTUS1 CEP162
CDH10 MPPED2 COMMD9 TCEA2 HERC6 CD53 CALHM2 VPS16 PNPLA6 PRKAG2 MCM7 VASH2 AKTIP KIZ IL17RB SLC39A4 EPCIP ITGAM KIAA0513 PIK3R3 PNMA8A PSMB10 DIRAS2 PM20D1 CAND2
FAM32A NQO2 GPR183 GNG3 FRAT2 MAVS NPL MGAM MUC1 TRAIP CNNM2 RNF24 MAPT PAMR1 RPAP2 CDKN2AIP ALOX5AP UBOX5 THOC7 MTHFD1 HAMP CENPU EYA2 CTSF KLHDC4
ZSCAN26 BRD7 TMEM242 SAMSN1 NINL SCD5 ARHGEF26 SLC29A3 MS4A4A CHMP1A UNC13D ADD3 PTH2R TYROBP HEY2 RTF2 PANK4 ADGRG3 KLK6 TM6SF1 SYBU TENT5C ATRN SYK KIF16B
CLIC5 SLC24A3 ADAT1 TOE1 MUC16 CCT6A PSME3IP1 CYP26A1 ZNF559-ZNF177 NASP POGLUT1 SPACA9 TTC9 CIDEB VSIG4 BBOX1 FPR1 CNKSR3 TNFSF12 ACAA2 F8 SPATA7 P2RY13 DDB2 BORCS8
MARCO GNG5 FKBP1A STMN1 MRPL34 ANKEF1 DUSP14 ZNF32 HMGB2 GMEB2 GLB1L DFFB FKBP1C NEFM ARC MTX1 SIPA1 LGALS4 ARHGAP26 KRT4 DZANK1 EPYC TLR7 AQP1 GMDS
DDX54 GADD45B SF3A3 ZNF232 KATNB1 CTSW ZNF16 SLC11A1 TASP1 CDADC1 GABRB1 DENND3 GPR65 NRBF2 JUND CERT1 UBTF ZC3H3 PPM1D
